Organism: Homo sapiens
Source: DSigDB
Evidence: expression signature from Connectivity Map microarrays

Up in HL60 cells (6):
BNIP3L, PPP3R1, RAD23B, COG5, RCC1, HIRA

Down in PC3 cells (3):
ADRB2 APP SERPINE1

Up in PC3 cells (25):
CD55, DUSP1, CDC5L, TCTN2, ISG20, TGFB2, ZNF528, FKSG49, CEMIP, CXCL3, SMOX, PTGES, BCL2A1, MAP7, IL11, PTP4A1, GPRC5A, LOC402469, CTH, TBL1X, OPHN1, STC1, DNAH3, MCM3AP, ITPR1

Compound: metanephrine
